Dimethyl fumarate_SW48
Homo sapiens, Harmonizome dataset Tahoe Therapeutics Tahoe 100M Perturbation Atlas

Dimethyl fumarate perturbation in SW48 cell line (Tahoe Therapeutics)

Set type: drug perturbation
Association: gene-drug perturbation associations by differential expression of gene following drug perturbation
Measurement: gene expression by RNA-seq

Increased expression (100):
- CD36 (CD36 molecule (CD36 blood group))
- SLC2A1 (solute carrier family 2 member 1)
- EGFR (epidermal growth factor receptor)
- IMMP2L (inner mitochondrial membrane peptidase subunit 2)
- PPFIBP1 (PPFIB scaffold protein 1)
- RAD51B (RAD51 paralog B)
- FAT1 (FAT atypical cadherin 1)
- ATXN1 (ataxin 1)
- GPRC5A (G protein-coupled receptor class C group 5 member A)
- PHLDA1 (pleckstrin homology like domain family A member 1)
- RUNX2 (RUNX family transcription factor 2)
- CCSER1 (coiled-coil serine rich protein 1)
- HSPA8 (heat shock protein family A (Hsp70) member 8)
- HMGA2 (high mobility group AT-hook 2)
- FLOT1 (flotillin 1)
- PLAUR (plasminogen activator, urokinase receptor)
- ITPRID2 (ITPR interacting domain containing 2)
- AXIN2 (axin 2)
- LAMC2 (laminin subunit gamma 2)
- AGAP1 (ArfGAP with GTPase domain, ankyrin repeat and PH domain 1)
- RPL3 (ribosomal protein L3)
- NCEH1 (neutral cholesterol ester hydrolase 1)
- PDE4B (phosphodiesterase 4B)
- SERPINB1 (serpin family B member 1)
- ZNRF3 (zinc and ring finger 3)
- FHIT (fragile histidine triad diadenosine triphosphatase)
- SRRM2 (serine/arginine repetitive matrix 2)
- DOCK5 (dedicator of cytokinesis 5)
- FHL2 (four and a half LIM domains 2)
- MGAT5 (alpha-1,6-mannosylglycoprotein 6-beta-N-acetylglucosaminyltransferase)
- CPOX (coproporphyrinogen oxidase)
- RNF43 (ring finger protein 43)
- NAALADL2 (N-acetylated alpha-linked acidic dipeptidase like 2)
- ITGA2 (integrin subunit alpha 2)
- EPHA2 (EPH receptor A2)
- BCL2L1 (BCL2 like 1)
- EZR (ezrin)
- MBNL1 (muscleblind like splicing regulator 1)
- CD9 (CD9 molecule)
- ACTN4 (actinin alpha 4)
- SMAD3 (SMAD family member 3)
- AKAP13 (A-kinase anchoring protein 13)
- GPHN (gephyrin)
- KITLG (KIT ligand)
- ANXA11 (annexin A11)
- YAP1 (Yes1 associated transcriptional regulator)
- SEPTIN9 (septin 9)
- ITGA6 (integrin subunit alpha 6)
- FOSL1 (FOS like 1, AP-1 transcription factor subunit)
- EIF4B (eukaryotic translation initiation factor 4B)
- PFKP (phosphofructokinase, platelet)
- LAMA4 (laminin subunit alpha 4)
- SYNE2 (spectrin repeat containing nuclear envelope protein 2)
- NTSR1 (neurotensin receptor 1)
- PRELID2 (PRELI domain containing 2)
- LMO7 (LIM domain 7)
- DUSP4 (dual specificity phosphatase 4)
- FERMT1 (FERM domain containing kindlin 1)
- MKI67 (marker of proliferation Ki-67)
- RANBP9 (RAN binding protein 9)
- TGFBR2 (transforming growth factor beta receptor 2)
- EDAR (ectodysplasin A receptor)
- SMYD3 (SET and MYND domain containing 3)
- EEF1A1 (eukaryotic translation elongation factor 1 alpha 1)
- MACF1 (microtubule actin crosslinking factor 1)
- GBE1 (1,4-alpha-glucan branching enzyme 1)
- SCFD1 (sec1 family domain containing 1)
- SREK1 (splicing regulatory glutamic acid and lysine rich protein 1)
- TNS3 (tensin 3)
- EGR1 (early growth response 1)
- ANP32B (acidic nuclear phosphoprotein 32 family member B)
- LRP8 (LDL receptor related protein 8)
- HSP90AA1 (heat shock protein 90 alpha family class A member 1)
- TBC1D5 (TBC1 domain family member 5)
- LRBA (LPS responsive beige-like anchor protein)
- CDC42BPA (CDC42 binding protein kinase alpha)
- MSI2 (musashi RNA binding protein 2)
- DSPP (dentin sialophosphoprotein)
- UTRN (utrophin)
- KIAA0040 (KIAA0040)
- VMP1 (vacuole membrane protein 1)
- MPP2 (MAGUK p55 scaffold protein 2)
- KMT2C (lysine methyltransferase 2C)
- ARHGAP32 (Rho GTPase activating protein 32)
- GSK3B (glycogen synthase kinase 3 beta)
- OXR1 (oxidation resistance 1)
- MED13L (mediator complex subunit 13L)
- PDE4D (phosphodiesterase 4D)
- LPP (LIM domain containing preferred translocation partner in lipoma)
- NIBAN2 (niban apoptosis regulator 2)
- MPRIP (myosin phosphatase Rho interacting protein)
- EXOC4 (exocyst complex component 4)
- RPL21 (ribosomal protein L21)
- SLCO1B3 (solute carrier organic anion transporter family member 1B3)
- RPS2 (ribosomal protein S2)
- KDM6A (lysine demethylase 6A)
- NBAS (NBAS subunit of NRZ tethering complex)
- TGFB2 (transforming growth factor beta 2)
- ATL2 (atlastin GTPase 2)
- SHB (SH2 domain containing adaptor protein B)

Decreased expression (100):
HSPA5 PTMA TMSB10 IER3 RPL35A TPT1 RPLP1 RPS24 GAPDH RPL34 ERO1A EIF1 HSP90B1 TAF1D RPL31 RPL32 S100A6 RPS25 RPS8 RPS19 RPL5 GARS1 RPS6 RPLP0 RPL23
EIF3E RPL12 RPS4X NPR2 RSL1D1 RPL36 FTL RPL19 CALM1 RPS27A ARF1 RPL4 RPS29 RPS16 RPS28 RPL7 PNRC1 NPM1 GNAS CD55 MT1X RPS5 RPS15 RPS14 RACK1
HSPD1 RLF MATR3 DYRK1A MT2A PKM S100A9 RPS13 RPL26 HNRNPA2B1 RPS23 NAP1L1 GSTP1 RPL10A PTGES3 RAB3GAP1 RPL15 SCD CALM2 MARS1 HNRNPU LMAN1 ESYT2 SLC25A36 S100A10
USP3 RNF145 SF3B2 NOP58 LMNA MARCHF6 RPL18 MTDH RPL11 GDF15 HNRNPH1 RPL6 DDX56 SRP72 ST13 RPL36AL RTN3 RPL35 ARPC2 MKLN1 TAX1BP1 UBC HDAC3 EMP1 RBM39
